Organism: Homo sapiens
Source: Enrichr library LINCS L1000 Chem Pert
Set type: genes differentially expressed after treatment with a drug or compound
Resource: https://clue.io/

Up-regulated or higher (23):
- ADCY2 (adenylate cyclase 2)
- ALDOB (aldolase, fructose-bisphosphate B)
- AMT (aminomethyltransferase)
- AMZ2 (archaelysin family metallopeptidase 2)
- APBB2 (amyloid beta precursor protein binding family B member 2)
- ATXN7L1 (ataxin 7 like 1)
- B3GALT1 (beta-1,3-galactosyltransferase 1)
- CYLD (CYLD lysine 63 deubiquitinase)
- DICER1 (dicer 1, ribonuclease III)
- DTL (denticleless E3 ubiquitin protein ligase adapter)
- EDA (ectodysplasin A)
- EPB41L2 (erythrocyte membrane protein band 4.1 like 2)
- EPS8 (EGFR pathway substrate 8, signaling adaptor)
- ERLIN1 (ER lipid raft associated 1)
- HADHA (hydroxyacyl-CoA dehydrogenase trifunctional multienzyme complex subunit alpha)
- HSPH1 (heat shock protein family H (Hsp110) member 1)
- ITGA2 (integrin subunit alpha 2)
- KLHL21 (kelch like family member 21)
- MYLK (myosin light chain kinase)
- PTK2B (protein tyrosine kinase 2 beta)
- SYNGR3 (synaptogyrin 3)
- TMEM258 (transmembrane protein 258)
- VAT1 (vesicle amine transport 1)

Down-regulated or lower (21):
ABR, ZNF10, PTPRJ, KRT16, NOX4, PARD3, KAZALD1, TRIB3, ALG12, MARS1, TAPBPL, MLEC, NALF2, PATJ, IFT81, PSG3, EXT1, PPP2R5D, MFNG, RAMP2, FGFR3

Gene set: CPC008 VCAP 6H-ncgc00182364-01-10.0
